# Ppargc1b KO mouse GSE5042 sample 2280

Organism: Mus musculus
Source: Enrichr library Gene Perturbations from GEO
Set type: genes differentially expressed after knockdown, knockout, mutation or overexpression of the named gene
Resource: http://www.ncbi.nlm.nih.gov/geo/

Up-regulated or higher (297):
Acsl5, Rpl13, Dctn2, Scd1, Fth1, Rps23, Apoc3, Pcx, Slc25a1, Smc4, Hk2, Ube2a, Por, Eif5, Rpl10, Rps6-ps4, Sfxn1, Npm1, Glul, Plekhf1, Bcl6b, Dpep1, Anp32b, Adig, Eef2,
Reep6, Rps6-ps2, LOC100504120, Ctsl, Gm10923, Ermp1, Atf5, Ap3s1, Aldob, Eif3f, Psap, Dhrs3, Rpl23, Pdk4, Gabarapl1, Tsc22d3, Rpl12, Kitl, Rps3a1, Rpl18, Gsto1, Ddit3, Fah, Ubxn1, Atp6v0d1,
AU022238, D030056L22Rik, Fdps, Sik2, Hint1, Rpl34, Tcea1, Rps9, Gng5, Mapk3, Slc25a10, Hoxd8, Gm6402, Thrsp, Fau, Cdt1, Eef1g, MARC2, BC094435, Ddit4, Snhg6, Trp53inp1, A130040M12Rik, Apoc1, Elovl3,
Ca5b, Mars1, Arl6ip1, 3930401B19Rik, Krtcap2, Rps17, Map1lc3b, Ahcyl1, Grn, Trib3, Hacd2, Herpud1, Ifngr1, Csnk2b, Coro1b, LOC100044627, B230114P17Rik, Fam13a, Ifi211, Rplp0, Eif3a, Pex14, Tkt, Rpl28, Snhg1,
Laptm4a, Naca, Xdh, Dynlt1a, Bgn, Cited2, Rpl38, Rpl22, Tmem50a, Mia2, Eci2, Gm10709, Mylip, Map1lc3a, Eif4a2, Erdr1x, Eif3c, Lamp2, Tprg1l, Ahcy, Eef1b2, Npc2, Sult1a1, Cpne1, Spp1,
Mlxipl, Fxyd1, Taldo1, Fmo1, Lpin1, Cdkn1a, Glud1, Aldh6a1, Nrn1, Mknk2, Bscl2, Tceal9, Rps26, Gm8225, Ppp1r15a, Rpl6, H6pd, Hmga1b, Ero1a, Rps2, Psmd4, E430024C06RIK, D17H6S56E-5, Wbp2, Creld1,
Rps18-ps6, Rpl3, Rps7, Impdh1, Fkbp5, Gm16409, Fam50a, Gdi2, Cd164, Rps27a, H2bc4, Me1, Eci1, Clta, Hspa8, Rpl4, Scd3, Gm16374, Rpl35, 1200015M12Rik, Agt, Ubb-ps, Klf15, Lcn2, Rpl17-ps10,
Gpr15lg, Gm10335, Snhg8, Tns1, S100a11, Rarres1, Slc3a2, Acly, Uhrf2, Mycn, Rhob, GM20253, Cnppd1, Zbtb16, Egr1, Macroh2a1, Apoe, Gstz1, LOC630855, Niban2, Zfas1, H2-T23, Lzts2, Ranbp9, Ugt1a10,
Gyg1, Gm10269, Pgd, Sqstm1, Hsp90ab1, Rps16-ps2, Rps10, Rpl26, Rpl14, Mrap, Pank3, Gm12508, Col6a2, Bckdha, Retn, Txnip, Rpl37a, Msrb1, Rps12, Rpl31-ps12, Pmm1, Klf9, Gm9648, Rpl23a, Sgpl1,
Rack1, Fbxo31, Prelid1, Steep1, Mcm2, Rtraf, Nfkbia, Rpl7a, Rps11, Lgals3, Psmb5, Rplp1, Rabac1, Cfd, Sfr1, Pnpla2, Rpl13a, Cat, H2ac23, Hax1, Rpl32, Rpl7, Cidec, Tmem134, Rabggtb,
Pgrmc1, Ube2s, Hsd17b12, Fasn, Tnip1, Slc25a33, Rpl19, Plin2, Eef1a1, Rps15, Eif4b, Akr1a1, Cop1, Plgrkt, Aifm2, Cct2, C78339, Eif3g, Phyhd1, Fbxo6, Rpl36al, Rpl36a, Eif4a1, Psma6, Rps8, Mxi1,
Sbds, Rpl10a, Evi2b, Dnajb9, Ubald2, Hspb1, Cyb5a, Gabarap, Hsd11b1, Rpl41, Mcm7, Bcat2, Rpl27a, Sars1, Errfi1, Postn, Cdo1, Depp1, Zfp652, Rps27rt, Rps5

Down-regulated or lower (303):
4933439N14Rik, Loricrin, Acaa2, Acadvl, Acat1, Aco2, Actg1, Acyp2, Adipoq, Alas1, Aldh9a1, Anapc13, Ano1, Anp32a, Anxa2, Apol6, Apoo, Arap1, Arl5a, Arxes1, Atg3, Atp5f1a, Atp5f1b, Atp5f1c, Atp5f1d,
Atp5f1e, Atp5me, Atp5mf, Atp5mj, Atp5pb, Atp5pd, Atp5pf, Atp5po, Atpaf2, B2m, BB144871, Bsg, Ca9, Cbr3, Ccdc3, Ccdc80, Ccn2, Cct8, Cd226, Cdkn1c, Cela1, Ciao2a, Ciao2b, Cidea, Cisd3,
Cish, Ckb, Cluh, Clybl, Cmc1, Col6a3, Coq7, Coq8a, Cox14, Cox17, Cox4i1, Cox5a, Cox5b, Cox6a1, Cox6b1, Cox6c, Cox7a1, Cox7a2, Coxfa4, Coxfa4l2, Cpt2, Crip2, Crtap, Cs, Csrp2,
Cst3, Ctnnb1, Cyc1, D3Ertd508e, Dag1, Dazap2, Dbi, Ddx3y, Dnaja3, Ebf2, Echs1, Egln1, Egln3, Emc2, Ephx2, Etfa, Fabp5, Fam162a, Fdx1, Ffar4, Fh1, Fmc1, Fn1, Fstl1, Fuom,
G0s2, Gatd3a, Gbe1, Gcsh, Cycs, Gm10221, Gm13430, Gm14419, GM3601, Gm4076, Gm9790, Gpd1, Gpi1, Gpx1, Gpx3, Grb10, Grpel1, Gstk1, Gtf2a2, Gypc, H1f0, H2-D1, H2-K1, H2-L, H2-Q7,
H3f3b, Hadhb, Hccs, Hdac1, Hk1, Hmgb3, Hmgn1, Hmgn3, Hmox1, Hnrnpa0, Hnrnpk, Hoxc8, Hp, Hsp90b1, Hspa5, Idh3a, Idh3b, Idh3g, Ifi27l2a, Immt, Kcna7, Kdg4, Krt71, Ldhb, Lgals1,
Lox, Loxl2, Lrrc58, Manf, Mat2a, Mb, Mcrip2, Mcur1, Mdh2, Mfge8, Micos10, Micos13, Mrpl12, Mrpl13, Mrpl18, Mrpl3, Mrpl39, Mrpl40, Mrpl42, Mrps16, Mrps6, Mtres1, Naa20, Naa50, Ncbp2as2,
Ndrg1, Ndrg2, Ndufa1, Ndufa10, Ndufa12, Ndufa13, Ndufa2, Ndufa3, Ndufa5, Ndufa6, Ndufa8, Ndufa9, Ndufab1, Ndufb10, Ndufb11, Ndufb3, Ndufb4c, Ndufb5, Ndufb6, Ndufb7, Ndufb8, Ndufb9, Ndufc1, Ndufc2, Ndufs1,
Ndufs2, Ndufs3, Ndufs5, Ndufs6, Ndufs7, Ndufs8, Ndufv1, Ndufv2, Ndufv3, Nrp1, Ntan1, Ogdh, Opa1, Oplah, Oxct1, Pam16, Parl, Pcolce, Pde3b, Pdk1, Pfkl, Phb1, Phlda3, Phyh, Plod2,
Pltp, Rbp4, Polr2k, Polr2m, Ppargc1b, Ppib, Ppif, Ppp1r3b, Prdx3, Prkaca, Prxl2a, Psmb8, Psmb9, Ptma, Ptp4a3, Pmp22, Pyurf, Ranbp1, Rarres2, Rnf7, Rps27l, Samm50, Sdhb, Sdhc, Sdhd,
Selenbp1, Serpinh1, Sirt3, Slc16a3, Slc25a11, Slc25a20, Slc25a4, Slc25a5, Slc36a2, Sncg, Snrk, Sod2, Sod3, Sparc, Srebf1, Srsf2, Srsf5, Ss18l2, Stard7, Sucla2, Suclg1, Sumo1, Tfr2, Tfrc, Thbs1,
Timm10, Timm17a, Timm23, Timm44, Tipin, Tma7, Tmsb4x, Tomm22, Tomm5, Trap1, Trp53inp2, Tsc22d1, Tspan12, Tuba1b, Txn2, Ucp1, Uqcr10, Uqcr11, Uqcrb, Uqcrc1, Uqcrc2, Uqcrfs1, Uqcrh, Vdac2, Vdac3,
Wdr6, Yif1b, Zmynd10

Study: GSE5042
